Gene list: CXCR4
Species: Homo sapiens
Database: Enrichr library LINCS L1000 CRISPR KO Consensus Sigs
Set type: genes differentially expressed after knockdown, knockout, mutation or overexpression of the named gene
Resource: https://maayanlab.cloud/sigcom-lincs/#/Download

Up-regulated or higher (244):
HLA-C, HLA-DQB1, SERPINB2, CALML5, CTSA, CUX1, SPRY4, SNRPB, ANO1, NUCB1, GATA2, PDZD2, RAPGEF5, LAT2, VLDLR, DRAM1, QPCT, ATP11B, TENT4A, LEF1, FBP1, AUTS2, MMP2, KLF6, GPNMB,
TRIP6, TUBB6, ACP2, BAX, WSB1, KLK5, MAP3K5, GAS6, KRT7, ITSN2, PAEP, LAMP1, SLC38A2, SUSD6, HS2ST1, SCUBE2, LCN2, INHBA, FN1, S100A2, ARHGEF7, CEMIP2, SMC1A, STK10, LDOC1,
OSBPL10, NOTCH2NLA, RAP1GAP2, NOTCH2, PFKP, MYC, SLC22A1, LAMB3, CXCL10, WNT5B, NFASC, TNFAIP3, CCN1, CHAC1, PLPP2, SETDB1, NCALD, WIPF1, PIK3CD, TNIP1, APMAP, EPN2, NUAK1, AMOTL2, VNN1,
PAFAH1B1, CAVIN1, CDSN, GAB2, WASHC5, HLA-F, EIF5A, AURKB, MFAP2, DNAJC6, PPFIA1, COL9A2, HERC2, SLC38A1, MYO1E, IGF2BP3, FLII, ARG1, KRT34, ABL1, PLXNB2, GAPDH, OXTR, KRT14, KRT1,
OGDHL, TPP1, MAGEA12, FADS3, LAMP5, DSE, PICALM, PBX3, PODXL, TUFT1, PDLIM4, LARP6, IGF2R, CD70, LPIN1, SLIT2, DNAJA3, SHROOM2, LTBP2, PDZK1IP1, DSP, ALDH3B2, AP5Z1, PLEKHM1, ELF5,
CTNNAL1, IRS2, CCL5, STX3, IRAK1, FZD2, ABCA2, DEFB1, HERPUD1, IER5, STAP2, MAP7, EFHD1, RND3, ATF3, SLCO4A1, CTSV, NVL, DHRS2, MYO6, FOXC1, ADAR, EXT1, TAP1, SRD5A1,
NDRG1, CST6, IFI6, CLTA, TMEM132A, LY6E, IFIT3, MAGEA6, ITGA3, ADGRG6, UBR4, MX1, RAB11FIP1, GABRP, CADM1, SIK1, CNPY3, IGLL1, DYNC1H1, PXDN, TYMS, SERPINE2, PDGFA, DUSP6, PEG10,
PIEZO1, TNFRSF10B, VTCN1, RFTN1, AQP3, EXPH5, NPC1, L1CAM, GRN, TFAP2C, STK38, CD55, ALDH7A1, FLG, SLC25A6, DOCK9, CARHSP1, STAT3, SLC26A2, NAV2, EIF2S3, DSG1, JUP, IL7R, MVP,
NLRP2, QPRT, HOXC10, FOSB, WASHC4, TRIB3, CD81, IFIH1, FSD1, HSPA6, SFRP1, HEXA, MRC2, TES, BTG1, MAGEA3, NBPF10, CHD9, KRT23, JAM3, MGLL, SLPI, GAL, AMPD3, C2CD2,
EFNA1, CERS2, ISG15, CXCR4, S100A11, CGA, NUMA1, CHST1, OAS2, DEGS1, MCL1, CDKN1A, ANKRD11, COL4A2, PROM1, FBLN5, UGT2B28, ANXA3, AMIGO2

Down-regulated or lower (247):
A2M, ABCG2, ACAT2, ACKR3, ACTA1, ACTN2, ADD3, ADIRF, AFP, AGR2, AGT, AKAP12, AKAP7, AKR1B10, AKR1C3, ALB, ALDH1A1, ALDH3A1, AMPD1, ANXA1, ANXA10, ANXA5, APOH, ASNSD1, ATP1A2,
BAG3, BAMBI, BCL2A1, BEX1, BTG3, CADPS2, CALML4, CASQ1, CAST, CD177, CD200, CD36, CDCA4, CDKN2A, CDKN3, CEACAM5, CEACAM6, CENPX, CETN2, CFD, CHRDL1, CKM, CLIC5, COL6A3, COQ8A,
COX17, COX7A1, CPE, CPVL, CRY1, CRYZ, CSRP3, CSTA, CUTC, CXCL12, CXCL13, CXCL14, CXCL5, CYB5A, CYP1B1, DAXX, DBI, DCPH1, DCUN1D4, DCXR, DERA, DMAC2L, DNAJC15, DOK5, DRC9,
EAF2, EIF1AY, ELANE, ELL2, ELOVL2, EPCAM, EPS8, FABP4, FABP5, FGA, FGB, FGG, FIS1, FKBP14, FKBP1B, FKBP3, FRZB, FXYD1, GLUD2, GLUL, GPRASP1, GPX2, GPX3, GRB14, GRB7,
GYG1, HAT1, HBB, HHEX, HIGD1A, HMGN5, HNMT, HPGD, HSF2, ID1, IER3IP1, IL17RB, IL1RN, ISCA1, ITGA6, KDM5D, KLHL41, KPNA3, KRT13, KRT19, LGR5, LOX, LPAR6, LXN, LYVE1,
LYZ, MAFB, MAGEH1, MDFIC, ME2, MLF1, MRPL33, MS4A4A, MST1, MT1F, MT1X, MXI1, MYH2, MYL2, MYOT, MYOZ1, NAP1L3, NDUFA6, NEK2, NELL2, NIPSNAP2, NMB, NME4, NME5, NPY1R,
NQO1, NTS, OLFM4, ORM1, PAGE4, PCNT, PFKL, PFN2, PIN1, PIR, PITX1, PKIA, PLEKHF2, PLN, PLTP, PNO1, POLE2, POLE3, POLR2D, POSTN, PPBP, PPP1R2, PPP1R3C, PRIM1, PRKRA,
PRRX1, PTGS2, PTP4A2, PVALB, PYGM, RALB, RARRES1, RASA4, REG1A, RFC4, RGS2, RNASE1, RNASE2, RNF128, RPIA, RPS4Y1, S100A10, S100A8, S100A9, S100P, SAMSN1, SAT1, SEC23A, SELENBP1, SELENOP,
SELENOW, SERPINA1, SERPINB1, SERPINF1, SH3BGR, SIAH2, SKP1, SLC16A1, SLC25A4, SLC37A4, SLN, SNX11, SORBS1, SPRR3, SRC, SRGN, ST3GAL5, STOM, SUCLG2, SUMO3, TBPL1, TCN1, TENT5C, TFDP1, TFF1,
TFPI, THAP11, TIMM9, TMEM255A, TMEM38B, TMT1A, TNC, TNNC1, TNNI1, TNNT1, TOX3, TPM3, TSPAN7, TTN, TTR, UBE2J1, UBL3, UST, VAV3, VCAN, XBP1, ZBTB18
